# GPRIN1

Organism: Homo sapiens
Source: CM4AI KOLF21J CRISPRi Gene Perturbation Atlas, Harmonizome

Up-regulated genes (197):
WDR4, NPY2R, NMUR1, ESPNL, SCNN1B, CLXN, MYO16, OR6B1, RFX6, PNLIPRP1, AQP1, ACKR5, XCL1, SPINK4, SSX5, TGM6, DEFB108B, TKTL1, NAT16, ANGPT4, MINDY3, FAM237A, LITAFD, SOWAHB, ASAP1,
CRYBB3, NGB, SOX18, IL33, C19orf38, DMP1, PPBP, PCDHB6, NPTX1, CEBPE, CD53, AGR3, CIDEA, ZFYVE26, CSF1R, ARL2, RPP14, H2BC7, OR14A2, THSD8, CMPK2, DMRT1, DHX8, MYBPHL, SPOCK3,
TRPC6, GARIN1A, EBF2, PTGFR, SLC22A25, SERPINF1, ZNF311, DLK2, C1QTNF9B, GCSAML, EZHIP, MS4A12, GSTT4, ODF4, CCNO, LY6G6D, LMX1B, CSE1L, MIOS, ARMCX5-GPRASP2, TRIM15, FOXP3, MAP3K7CL, FYB1, LCT,
ATP2B3, AP3D1, TBC1D10C, OR51G2, ANXA10, HTR1B, FRZB, HTR3B, AWAT1, HCRT, CD48, HNF1B, XKR3, POLR3F, CCER1, SERTM2, AGR2, ASAP3, ORAI1, GRIN3A, PSCA, KCNE1, ASB12, PARG, DERPC,
SPATA46, USP26, FAM181B, A3GALT2, SOX14, ENTPD6, STAP1, MCM6, OAZ2, PASD1, SLC6A20, SLC6A8, NXNL1, LOC124906010, OR1B1, IGFL2, SLC22A16, CHEK2, MTUS2, COL15A1, F2, GYS1, FAM187B, CEACAM16, VCX3B,
C7orf33, CLCF1, OVOL3, PKD2L1, SLC34A2, PALMD, MAGEB1, LANCL3, ERAP2, VCX3A, CPB1, TBXT, TBP, PLPP4, SPTBN5, GPRASP3, S1PR5, IMPG1, SCGB3A1, P2RX1, TAS1R1, GPR75, LTA, RSPH10B, CH25H,
ZNF703, ZDHHC24, ADIPOQ, EREG, FSCN2, FBXO7, PRSS33, TGM1, RIIAD1, PGP, SMIM28, DGAT2L6, HLA-DQA1, RFPL1, SCEL, GPR149, ATXN10, CCDC87, LRTM3, RGS4, PHGR1, KIAA2012, OTUD6A, SULT2A1, RSAD2,
GCM1, CDKN2B, LRRK2, OSBPL8, TAS2R13, TRIM10, SOSTDC1, UTS2R, CLDN9, CD3G, ASIC5, KISS1, RLBP1, BLNK, TAOK2, BIN2, NAA20, DNAJB9, CD300LG, FAM153A, OTOR, PON1
